Amino Change Underlies H2A GSE134532 2
Homo sapiens, Enrichr library RNAseq Automatic GEO Signatures Human

Study: GSE134532
Set type: genes differentially expressed between conditions of a GEO RNA-seq study

Up-regulated or higher (250):
AATF, ACBD4, ACSF2, ACSS1, ADGRB1, AHNAK2, ANAPC11, ANKRD40, ANXA2, AP2B1, APOO, APPBP2, AQP3, ARHGDIA, ARL10, ARSI, BACE2, BCL6, BEND7, BPTF, BRCA1, C17orf58, CACNG7, CALY, CAMK2N1,
CANT1, CASC3, CBX1, CCDC47, CD40, CDK12, CELF5, CISD3, CLTC, CMBL, CMTM5, COASY, COG1, COPZ2, CRTAP, CTB-52I2.4, CTD-2248H3.1, CTSZ, CWC25, CYGB, DCAF7, DENND1C, DHRSX, DIAPH2, DNM1P46,
ECHDC2, EEF1A1P5, EFCAB13, EFEMP2, EGFLAM, EIF1, EIF4A3, EME1, EPB41L1, EZH1, FER1L4, FGD5, FGFBP2, FN3K, FN3KRP, FOXK2, FTSJ3, FXYD1, FZD5, GCNT4, GFRA1, GGA3, GGNBP2, GJC1, GNA13,
GNAO1, GOLGA8J, GPATCH8, GPHN, GRIPAP1, GRK3, GSDMB, HACD4, HAUS4, HLA-C, HYPK, IAH1, INTS2, IPO8P1, JAK3, JMJD6, KAT2A, KCNJ8, KIAA1671, KIF25, KLF9, KLHL11, KPNB1, LAMC1, LGI4,
LINC02210, LMO3, LRRC37A2, LRRC37A4P, LRRC37A9P, LRRC59, LSM12, MAOA, MAP3K15, MED1, METTL23, MFAP3L, MID1IP1, MIF4GD, MLX, MRI1, MRPL10, MRPL27, MRPL58, MRPS7, MSI2, MSL1, MTMR4, MYO19, NARF,
NBR1, NFE2L1, NIPA1, NLRP2, NME2, NMT1, NOL11, NOL3, NPEPPS, NR1D1, NSF, NSFP1, P4HB, PAG1, PCBD1, PCTP, PGM1, PIM2, PLBD1, PLP1, PNPO, POLG2, PPM1E, PPP1R1B, PRKAR1A,
PRKX, PRPSAP1, PRR11, PRRT2, PSME3, RAB11FIP5, RAB29, RAD51D, RBBP7, RBM43, RCCD1, RGL3, RNF157, RNF208, RNF213, RP11-108O10.8, RP11-122G18.7, RP11-490H24.5, RP11-553P9.1, RP11-889L3.1, RP11-96C23.11, RPL19, RPS3AP47, RPS6KB1, SCRN1,
SEC14L1, SEPTIN4, SETD3, SGK2, SIRPA, SKIDA1, SLC25A6, SLC39A11, SLC39A4, SOCS7, SPOP, SRP68, STAG2, STAT5B, STBD1, STOM, STRADA, STXBP4, SYN2, SYNE3, SYNGR2, SYNRG, SYT5, TADA2A, TAPBP,
TBC1D3I, TCEAL4, TCEANC2, TESMIN, TEX2, TFE3, TGFBR3, TLK2, TMEM101, TMEM106A, TMEM47, TMEM74B, TMEM92, TNFAIP6, TNFRSF19, TNNI3, TNNT1, TOP2A, TRIM25, TRIM37, TRIM65, TSPAN7, TUBB4A, TUBD1, TUBG1,
TULP2, UPK1A, USP32, USP36, UTP18, VCF1, VEZF1, VPS25, VSTM4, WBP2, WFDC2, WHAMMP3, WIPF3, YPEL2, ZDHHC8BP, ZFP30, ZNF44, ZNF441, ZNF443, ZNF563, ZNF652, ZNF700, ZNF763, ZNF823, ZNF830

Down-regulated or lower (250):
ABR, ABTB3, ACOX2, ACRV1, ACTG2, ADAMTS1, ADAMTS15, ADGRL3, AHR, AOAH, AP000304.12, APCDD1, ARHGAP31, ASPRV1, ASTN1, ASXL3, ATF5, AVEN, BAMBI, BDNF, C10orf105, CACNA2D3, CACNA2D4, CCDC80, CCDC85A,
CCN4, CD22, CD24, CDC42EP3, CDK15, CHD3, CHODL, CHRNB4, CILP, CITED1, CNTFR, CNTN3, COL3A1, COL6A6, COX10, CRK, CRYM, CTNNA2, CTSK, CXADR, CXCL14, CXCR4, CYP1B1, CYP21A2, CYP26B1,
DAB1, DACH2, DLL1, DLX1, DMRTA2, DNAH10, DRAXIN, DTX1, DUSP12, DUSP5, DUSP8, DYNLT3, EDN3, EEPD1, EGFL6, EGR1, ELFN1, EN2, ENO3, FAM110B, FANK1, FCRL4, FGF18, FOXD1, FOXL2,
FRMD6, FST, FUS, FZD10, GADD45G, GAS7, GASK1B, GATA2, GATA3, GATA5, GLIPR2, GLIS1, GNGT1, GOLGA6L3P, GRAP, GRK5, GSTA1, HDC, HEPH, HIC1, HIP1R, HMX2, HOXB2, HOXB7, HSPA1A,
HUNK, IFI44, IFI44L, IGF2, IL2RB, ILDR2, INA, INSRR, IRX1, ISM1, ITGB5, ITIH4, JCAD, KCNG1, KDM6B, KLF4, KLHDC7B, LAG3, LBH, LHFPL2, LIN28A, LINGO2, LMX1B, LRRC17, LRRC32,
LRRC34, LRRC3B, LRRN1, LRRN4, LYPD1, MAG, MEIS1, MMP11, MSX2, MYCL, MYRIP, NAA38, NBEA, NCBP3, NCKAP5, NDRG1, NEFM, NFIX, NKD2, NLRP1, NPR3, NRGN, NRXN3, NXPH4, PARM1,
PAX7, PCDHB15, PCDHB16, PCDHB2, PCDHB5, PCDHB6, PCDHGA10, PCDHGB4, PDE5A, PELP1, PHF23, PHYHIPL, PITPNM3, PITX1, PLAT, PLPPR4, PLPPR5, PMEPA1, PODXL, POLR2A, POSTN, PRPSAP2, PRR36, PTPRCAP, PTPRN2,
PTX3, RALYL, RARB, RASD1, RASL10A, RCBTB2, RD3, RGS5, RGS6, RIMS4, RP11-309L24.6, RP11-330H6.5, RPAIN, RTN4RL1, SCARA5, SELENBP1, SGPP2, SHISA2, SIPA1L2, SIX2, SLC44A5, SLC7A8, SLCO6A1, SLIT1, SLIT2,
SMG6, SMTNL2, SMYD1, SOCS2, SOX15, SP140L, SP5, SPATA31H1, ST8SIA2, SULT4A1, SUSD5, SYT2, SYT7, TAX1BP3, TCN2, TECTA, TFAP2C, TFPI2, THBD, THBS1, TMCC3, TMEM130, TMEM132E, TMEM256-PLSCR3, TMEM88,
TMT1A, TNC, TP53, TRAF4, TRIM36, TRIM62, TRPV1, TUBA1A, TUFT1, UROS, USP22, WIF1, WNT11, WNT4, XPOTP1, ZBED3, ZIC1, ZIC2, ZIC4, ZNF10, ZNF232, ZNF488, ZNF503, ZNF536, ZNF594
